Set: LJP009 HEPG2 24H-ALW-II-38-3-10
Species: Homo sapiens
Database: Enrichr library LINCS L1000 Chem Pert
Set type: genes differentially expressed after treatment with a drug or compound
Resource: https://clue.io/

Up-regulated or higher (65):
- MVP (major vault protein)
- MYO6 (myosin VI)
- CYFIP2 (cytoplasmic FMR1 interacting protein 2)
- MARCKSL1 (MARCKS like 1)
- BEX3 (brain expressed X-linked 3)
- ATP5MC2 (ATP synthase membrane subunit c locus 2)
- RBKS (ribokinase)
- NFKBIA (NFKB inhibitor alpha)
- TRIM9 (tripartite motif containing 9)
- GATM (glycine amidinotransferase)
- SERPINA1 (serpin family A member 1)
- POR (cytochrome p450 oxidoreductase)
- CCDC92 (coiled-coil domain containing 92)
- ERBB2 (erb-b2 receptor tyrosine kinase 2)
- TBX2 (T-box transcription factor 2)
- LAPTM4B (lysosomal protein transmembrane 4 beta)
- MDK (midkine)
- TCIM (transcriptional and immune response regulator)
- PYGL (glycogen phosphorylase L)
- NRCAM (neuronal cell adhesion molecule)
- ACAA1 (acetyl-CoA acyltransferase 1)
- C1RL (complement C1r subcomponent like)
- PPL (periplakin)
- SPINK2 (serine peptidase inhibitor Kazal type 2)
- ABCC3 (ATP binding cassette subfamily C member 3)
- AKR1C1 (aldo-keto reductase family 1 member C1)
- PPM1H (protein phosphatase, Mg2+/Mn2+ dependent 1H)
- UCHL1 (ubiquitin C-terminal hydrolase L1)
- RGS1 (regulator of G protein signaling 1)
- NIPSNAP1 (nipsnap homolog 1)
- TM7SF2 (transmembrane 7 superfamily member 2)
- KCNJ16 (potassium inwardly rectifying channel subfamily J member 16)
- CD14 (CD14 molecule)
- TNFSF10 (TNF superfamily member 10)
- APOE (apolipoprotein E)
- BCL6 (BCL6 transcription repressor)
- HSPA2 (heat shock protein family A (Hsp70) member 2)
- PROM1 (prominin 1)
- OXTR (oxytocin receptor)
- PDZK1IP1 (PDZK1 interacting protein 1)
- CCL5 (C-C motif chemokine ligand 5)
- TWF2 (twinfilin actin binding protein 2)
- SLC4A4 (solute carrier family 4 member 4)
- DMD (dystrophin)
- RAB4A (RAB4A, member RAS oncogene family)
- TSKU (tsukushi, small leucine rich proteoglycan)
- DST (dystonin)
- IGSF3 (immunoglobulin superfamily member 3)
- HPGD (15-hydroxyprostaglandin dehydrogenase)
- TBC1D8 (TBC1 domain family member 8)
- MEIS1 (Meis homeobox 1)
- UGT2B28 (UDP glucuronosyltransferase family 2 member B28)
- KAZN (kazrin, periplakin interacting protein)
- NME4 (NME/NM23 nucleoside diphosphate kinase 4)
- SLC7A7 (solute carrier family 7 member 7)
- TNS3 (tensin 3)
- SERPINA3 (serpin family A member 3)
- ALDH3A1 (aldehyde dehydrogenase 3 family member A1)
- ID2 (inhibitor of DNA binding 2)
- CES1 (carboxylesterase 1)
- DUSP1 (dual specificity phosphatase 1)
- AKR1C3 (aldo-keto reductase family 1 member C3)
- PTX3 (pentraxin 3)
- HMOX1 (heme oxygenase 1)
- FOLR1 (folate receptor alpha)

Down-regulated or lower (56):
- EREG (epiregulin)
- HES1 (hes family bHLH transcription factor 1)
- IER3 (immediate early response 3)
- SERPINB5 (serpin family B member 5)
- IGHM (immunoglobulin heavy constant mu)
- PLAU (plasminogen activator, urokinase)
- THBS2 (thrombospondin 2)
- IFITM1 (interferon induced transmembrane protein 1)
- POU2AF1 (POU class 2 homeobox associating factor 1)
- NTRK2 (neurotrophic receptor tyrosine kinase 2)
- SLC14A1 (solute carrier family 14 member 1 (Kidd blood group))
- CFD (complement factor D)
- COL1A2 (collagen type I alpha 2 chain)
- UPP1 (uridine phosphorylase 1)
- MCUB (mitochondrial calcium uniporter dominant negative subunit beta)
- KIT (KIT proto-oncogene, receptor tyrosine kinase)
- COMP (cartilage oligomeric matrix protein)
- IGL (immunoglobulin lambda locus)
- SERPINE1 (serpin family E member 1)
- EFEMP1 (EGF-like fibulin extracellular matrix protein 1)
- MS4A1 (membrane spanning 4-domains A1)
- DLK1 (delta like non-canonical Notch ligand 1)
- IFITM3 (interferon induced transmembrane protein 3)
- JCHAIN (joining chain of multimeric IgA and IgM)
- CILP (cartilage intermediate layer protein)
- ALDH1A3 (aldehyde dehydrogenase 1 family member A3)
- DHRS2 (dehydrogenase/reductase 2)
- PDE2A (phosphodiesterase 2A)
- STEAP1 (STEAP family member 1)
- SPTAN1 (spectrin alpha, non-erythrocytic 1)
- COL14A1 (collagen type XIV alpha 1 chain)
- LPAR6 (lysophosphatidic acid receptor 6)
- IGKV4-1 (immunoglobulin kappa variable 4-1)
- CD24 (CD24 molecule)
- ODC1 (ornithine decarboxylase 1)
- FLRT2 (fibronectin leucine rich transmembrane protein 2)
- CALR (calreticulin)
- RCBTB2 (RCC1 and BTB domain containing protein 2)
- IGF1 (insulin like growth factor 1)
- DUSP6 (dual specificity phosphatase 6)
- CAV1 (caveolin 1)
- CEMIP (cell migration inducing hyaluronidase 1)
- SHC1 (SHC adaptor protein 1)
- GLIPR1 (GLI pathogenesis related 1)
- THBS1 (thrombospondin 1)
- FST (follistatin)
- ANXA1 (annexin A1)
- HK2 (hexokinase 2)
- MUC4 (mucin 4, cell surface associated)
- EMP1 (epithelial membrane protein 1)
- ELN (elastin)
- IGKC (immunoglobulin kappa constant)
- CDC20 (cell division cycle 20)
- ADIRF (adipogenesis regulatory factor)
- RGS5 (regulator of G protein signaling 5)
- ZNF395 (zinc finger protein 395)
